Organism: Mus musculus
Source: Enrichr library Drug Perturbations from GEO
Set type: genes differentially expressed after treatment with a drug or compound
Resource: http://www.ncbi.nlm.nih.gov/geo/

Up-regulated or higher (294):
1700001L05Rik, 3110021A11Rik, 6030498E09Rik, 6530402D11Rik, 9530056K15Rik, 9930014A18Rik, A530064D06RIK, A630089N07Rik, Acot11, Acta2, Adamts15, Adarb1, Agxt, Alas2, Aldh3b1, Ank2, Ank3, Ano7, Anxa1, Arfgef3, Arhgap32, Arl11, Arl14epl, Asah2, Tat,
Atg10, Atp23, Atp4a, Atp5f1e, Atp5mg, Atxn1, B3galt5, B9d2, Baz2b, BC024978, BC028777, BC089491, Bcl2l15, Begain, Bhlha15, Birc6, Bmf, C2cd4a, C2cd4b, Cabp7, Carns1, Cavin4, Ccdc185, Ccdc88b, Cd63,
Cdc6, Cdh12, Cdh6, Ceacam2, Cebpzos, Cela3a, Chkb, Cldn1, Cldn22, Clec2m, Cntn5, Commd2, Cops9, Cpne9, Crebrf, Cryaa, Csrp1, Cpn1, Cytl1, Defb11, Defb25, Dio1, Dnd1, Dpyd, Drd5,
Dsg1b, Dync1h1, Eif4e1b, Eln, Emx2, Epha6, Erich1, F13a1, Fam107a, Fam13a, Fam162b, Fam222a, Fat3, Fat4, Fbln5, Fbxo36, Fibin, Fignl2, Filip1, Fkbp1b, Fry, Fstl4, Fzd10, Galnt17, Galntl6,
Garem1, Gata3, Ghrhr, Gja3, Gja5, Glra2, Gm128, Gm6653, Gpx6, H2-M10.3, H2-Q6, H2-T22, Hba-a1, Hbb-b1, Hbb-bt, Hectd4, Herc1, Herc2, Hkdc1, Hmgn5, Hoxc10, Hoxd9, Htra1, Imp3, Igkv4-55,
Il22b, Iqsec3, Iqub, Itga7, Jtb, Kcne4, Kcnh6, Kcnj2, Kctd16, Kitl, Klhl36, Kmt2c, Kmt2d, Kndc1, Krtap10-10, Lage3, Lcor, Lef1, Lhx9, Lima1, Lin52, Lncpint, Lrp1, Lrp1b, Lrrc10b,
Lrrc7, Ltc4s, Map1a, Mgst1, Mir326, Mmp7, Mobp, Mog, Mplkipl1, Mag, Mybphl, Mycbp2, Myh11, Naglu, Nectin1, Nexn, Nfe2l2, Npff, Nrn1, Ntng1, Oprk1, Or10a3, Or11g2, Or12e13, Or2f1,
Or2i1, Or4a47, Or5b120, Or6c215, Or9s23, Padi2, Pamr1, Pcbd1, Pcdh19, Pcdh20, Pclo, Pcnx1, Peak1, Pigh, Plekhf1, Plin4, Pllp, Plp1, Pms1, Polr1f, Pop1, Pou3f2, Ppbp, Ppil6, Ppp1r14a,
Mbp, Prkch, Prss32, Psme2, Pth2, Ptpn3, Rasd1, Rasd2, Rnf152, Rora, Rorb, Rpl13a, Rprl1, Rprl2, Rspo3, Rtl4, Ryr2, Sbpl, Scn4b, Scyl3, Serpinb9, She, Shisa2, Shisa9, Six2,
Slc10a4, Slc18a2, Slc19a2, Slc22a13, Slc25a48, Slc2a12, Slc4a1, Slc6a4, Slco2a1, Slitrk6, Smad7, Smim26, Smim3, Snora30, Snord49b, Sox14, Spib, Srd5a3, Srrd, Strc, Stxbp6, Syt6, Taf5, Tafa1, Tafa2,
Tbrg3, Tcea3, Tcf7l1, Tcf7l2, Tenm1, Tex19.1, Tfap2d, Tgds, Tgfb3, Thsd7a, Tigd5, Timm8b, Tln2, Tmem121, Tmem163, Tmem200c, Tmem256, Tmem267, Tmtc3, Tph1, Trpa1, Tuba8, Ubald1, Ube2j2, Unc80,
Usp31, Vangl1, Vipr2, Vmn1r81, Vmn2r1, Vmn2r14, Vps13c, Vps13d, Vsig10l, Zbp1, Zcchc3, Zfp524, Zfp54, Zfp607a, Zfp759, Zfp764l1, Zfp971, Zfpm1, Zswim5

Down-regulated or lower (306):
Mir124a-3, Gm15455, Lrrc51, Lrch4, Uhrf1, Drd2, Zfp62, Lrrc23, Ankrd55, Speer8-ps1, Zfp57, Dcaf15, Gm973, Ranbp3l, Snord96a, Zfp668, Nes, Snord22, Mir433, Mir300, Dppa3, Npas4, Ptgds, Snhg7, Adora2a,
Slc6a12, Tra2a, Klhl40, G2e3, Slc7a11, Npy1r, Clic6, Sfi1, Penk, Pisd-ps2, Tbx2, Meg3, Tmprss4, Slc35f2, Asb16, Snord16a, Uaca, Snora23, Slc22a6, Gjb2, Ldb2, Pot1b, Slc32a1, S100a3, Mir431,
Mir100hg, Loxl3, St8sia2, Or4c121, Efemp1, Ifna5, Snora3, 6430706D22Rik, Ddx3y, Olfr100, Gtf3c6, Rgs11, Cfap44, Stk38, Arrdc3, Ankrd24, Nat8, Cyp3a16, Pmch, Hars2, Dnaaf11, Mir382, Olfml2a, Mmab, Tnnc1,
Cfap91, Tacr3, Lrrc74b, Ncapg2, Mir487b, Gsdmd, Gm20815, Pbx3, Mid1, Cyp26b1, Ska3, Rbmx, Smagp, Mir376b, Islr, C3ar1, Pknox2, Bglap, C4b, Ogn, Or51a39, Or4a67, Gm12669, Armc9, Tnfrsf1b,
Pold3, Ifna2, Mapk15, Ces2b, Fezf2, Sema3a, Nek3, Gm20274, Tti1, Ntf3, Pcdhb11, Dtl, Sp1, Bcl2l12, Prkd1, Rspo2, Rxrg, Mr1, Rps13, Enkur, Trim30a, Pik3c2a, Slc10a4-ps, Hyal3, Rnu1b6,
Ndufaf1, Mir7-2, Hcn4, Chek1, Mapk11, Rn4.5s, Slc6a13, Neurod6, Med12, Fmod, Rarb, Mir134, Selenbp2, Dusp4, Brinp3, D16Ertd472e, Pisd-ps3, Dapp1, Mir369, Krtap31-3, Zcchc12, Smyd5, Gm11992, Dusp1, Csf2ra,
Selenoh, Slc22a8, Ccl19, Esrrg, Mrpl54, Adh1, Rasl11b, Taf1a, Lrrtm3, Rin1, Pvalb, Naa40, Slc13a3, Cfap65, Adam1a, Mir377, Rbp1, Tnfaip8l1, Cnmd, Gpr88, Mir106b, Slc43a1, Cbln1, Ttc14, Isl1,
Dnai2, Vat1l, Mir541, Mir181b-1, Snora16a, Gm5512, Mup6, Ggta1, Mydgf, Las1l, Dmpk, Mir29c, Prnd, Satb2, Mir409, Gm10509, Dcn, Fra10ac1, Mir27b, Mrgpre, Rnu2-10, Sfrp1, E330013P04Rik, Eogt, Pnma1,
Mir381, Rbm48, Gm5458, Dkkl1, Meis2, AW551984, Ece2, Slc22a15, Kcnk18, Eomes, Dlx6, Ttr, Ctag2, Ssxb10, Vmn2r22, Tshz2, Krtap12-23, Tmem150a, B930036N10Rik, Atf1, Peg10, Ppp1r1b, Piga, Firre, Ldlr,
Carmil3, Rcl1, Zfp579, Mos, Naf1, Rny1, Nup93, Six5, Emilin1, Mir23b, AA987161, Zfp414, Dlx5, 1700001J11Rik, Mpl, Crtc2, Potefam3a, Snhg11, Colec12, Pgap3, Snord3a, Cdkl4, Tyk2, Shc1, Gal3st2c,
Mbd6, Mirt1, Snord95, Mir667, Aldh1a2, Snora34, Pramel50, Tac1, Or5m11, Sp140, Chtf18, Catsperz, Myoc, Mir124a-1, G530011O06Rik, Etaa1, Leng8, Pabpn1, Kcne5, Nr4a2, Dimt1, Snord3b4, Trim13, Evc, Malat1,
Tgif2, Sfxn4, Mir9-1, Slc6a3, Nkx2-2, Tdpoz3, Rasgrp2, Gm20865, Slc22a2, Snora75, Mavs, Rny3, Cdc7, Serping1, Ophn1, Ccna1, Pik3cg, Gem, Thbd, Crabp1, Spp1, Iqcg, Ccn3, Tshz3, Fam216b,
Slc40a1, Lgals9, Pros1, Snord35a, Nos3, Rxfp1

Set: morphine DB00295 mouse GSE50382 sample 3304
Study: GSE50382
